# CPC014 HCC515 6H-p8624-10.0

Organism: Homo sapiens
Source: Enrichr library LINCS L1000 Chem Pert
Set type: genes differentially expressed after treatment with a drug or compound
Resource: https://clue.io/

Up-regulated or higher (105):
DICER1 NCR3 TCF12 ARHGAP11A TANK PEG10 ULK2 ITGA2B SNAP25 CLCN4 LDB1 KNOP1 FBXO24 DRD1 TGM2 TGFB1 MT1G HAX1 CALU FKBP1A GJB3 API5 KCTD12 CDH6 DNPH1
DPT DSTNP2 TMEM161A C2orf68 ITGB4 IGFALS PODNL1 CROCCP3 CALCRL EPS8L2 PPAN GNG5 RFC5 PTPRC AMZ2 GNRHR APMAP MTMR7 ETAA1 NRXN2 LCN2 GM2A ADCY9 NPM1 ITGB3
KAZN TCP11L1 ECEL1 ITGA10 NRP2 KBTBD11 LPCAT4 KIF17 ACAD8 LMF2 HTR5A IPPK CARTPT ITGB5 COX7C APBA3 NOS2 SBSPON P2RY2 IFT81 IER3IP1 ITSN1 PCDH1 COCH CAST
NBR1 IDH3G GPR85 ELP4 FRS2 AGRN SPAG1 GYG2 TG MEIS3P1 AOX1 JPH3 RNPS1 GID8 PITPNM1 PDPK1 DPY19L2P2 DCAF11 CRY2 MSX1 ITGB6 NRG1 CDK10 AMT C2orf72
KLHL27 AHCYL1 CPA2 MAP2K2 TGFB2

Down-regulated or lower (143):
ABCA5, ABCA6, ABCC10, ABCC3, ABCD3, ABCF1, ABLIM1, ADAMTS7, ADH5, AGRP, AKT3, ALX3, AMACR, AMDHD2, ANGPTL2, ANKRD10, ANO10, ANXA5, AOC4P, AP2S1, AP3S2, APLP2, AQP1, AQP4, ARHGAP35,
ARHGAP44, ARID5B, ARL4D, ARSB, ASPHD1, ATP2B1, ATP2B4, AURKA, BAHCC1, BAIAP2, BCR, BEX4, BHLHE40, BMP7, BNIP3L, BRD4, CACNA1I, CALCA, CALU, CARMIL1, CCN2, CCR9, CD6, CD84, CHRNG,
CLDN7, COIL, COL5A1, COL9A2, COPS7A, CREBBP, CRHR1, CRIM1, CSF3, CSTF1, CSTF2T, CTDSPL, CTRL, CYLD, CYP27B1, CYP2A7, CYTH1, DAP, DAXX, DCLK2, DENND1C, DHRS11, DKC1, DMAC2L, DOC2B,
EED, EGFR, EIF5B, ELK4, EN1, FAIM, FAM149B1, FAM153A, FGFR2, FKBP8, FOXC2, FOXN1, FUT7, FZD8, GABRA4, GABRA5, GABRB2, GAPDH, GARRE1, GFI1B, GFPT1, GLUD2, GOLGA7, GPX7, GRB10,
GTF3C5, GUCA1A, HAND2, HDC, HGD, HLA-C, HOMER2, HOXA2, HSD17B11, HSPH1, IGHM, IPO13, IPO9, JADE2, JMJD6, JPT2, KIF14, KLHL21, LDLRAD4, LIPA, LSM14A, NNT, PHGDH, PHKB, PTPRK,
RAB3GAP1, RASA1, RECK, SFN, SGCB, SH3BP5, SKIC2, SLC25A14, SMNDC1, SMYD3, SQOR, STAT5B, STK25, TCERG1, TFDP1, TMCO1, UTP25, ZNF586
